Gene list: venetoclax_NCI-H2122
Species: Homo sapiens
Database: Harmonizome dataset Tahoe Therapeutics Tahoe 100M Perturbation Atlas
Description: venetoclax perturbation in NCI-H2122 cell line (Tahoe Therapeutics)
Set type: drug perturbation
Association: gene-drug perturbation associations by differential expression of gene following drug perturbation
Measurement: gene expression by RNA-seq

Increased expression (100):
- TXNRD1 (thioredoxin reductase 1)
- IFIT2 (interferon induced protein with tetratricopeptide repeats 2)
- BACE2 (beta-secretase 2)
- KYNU (kynureninase)
- RSAD2 (radical S-adenosyl methionine domain containing 2)
- GRB10 (growth factor receptor bound protein 10)
- CXCL8 (C-X-C motif chemokine ligand 8)
- HERC4 (HECT and RLD domain containing E3 ubiquitin protein ligase 4)
- LAMB3 (laminin subunit beta 3)
- RIGI (RNA sensor RIG-I)
- ZC3HAV1 (zinc finger CCCH-type containing, antiviral 1)
- MAP4K4 (mitogen-activated protein kinase kinase kinase kinase 4)
- GBE1 (1,4-alpha-glucan branching enzyme 1)
- PPP1R15A (protein phosphatase 1 regulatory subunit 15A)
- CTNNA1 (catenin alpha 1)
- IFIH1 (interferon induced with helicase C domain 1)
- KRT17 (keratin 17)
- KTN1 (kinectin 1)
- HIVEP2 (HIVEP zinc finger 2)
- ARHGAP21 (Rho GTPase activating protein 21)
- LIMCH1 (LIM and calponin homology domains 1)
- CANX (calnexin)
- HSP90AA1 (heat shock protein 90 alpha family class A member 1)
- LYN (LYN proto-oncogene, Src family tyrosine kinase)
- EIF1 (eukaryotic translation initiation factor 1)
- IFIT3 (interferon induced protein with tetratricopeptide repeats 3)
- USP34 (ubiquitin specific peptidase 34)
- EIF3A (eukaryotic translation initiation factor 3 subunit A)
- TNFAIP3 (TNF alpha induced protein 3)
- ASAP1 (ArfGAP with SH3 domain, ankyrin repeat and PH domain 1)
- ZNF638 (zinc finger protein 638)
- ASPH (aspartate beta-hydroxylase)
- HSP90B1 (heat shock protein 90 beta family member 1)
- DNAJA1 (DnaJ heat shock protein family (Hsp40) member A1)
- SLK (STE20 like kinase)
- SEMA3A (semaphorin 3A)
- NAP1L1 (nucleosome assembly protein 1 like 1)
- RPS12 (ribosomal protein S12)
- SMURF1 (SMAD specific E3 ubiquitin protein ligase 1)
- SOD2 (superoxide dismutase 2)
- HSP90AB1 (heat shock protein 90 alpha family class B member 1)
- GPHN (gephyrin)
- EFNA5 (ephrin A5)
- LPP (LIM domain containing preferred translocation partner in lipoma)
- CTBP2 (C-terminal binding protein 2)
- INHBA (inhibin subunit beta A)
- MAN2A1 (mannosidase alpha class 2A member 1)
- IGF2 (insulin like growth factor 2)
- MYOF (myoferlin)
- DDX60 (DExD/H-box helicase 60)
- GLCCI1 (glucocorticoid induced 1)
- PMAIP1 (phorbol-12-myristate-13-acetate-induced protein 1)
- RPS25 (ribosomal protein S25)
- ATP1B1 (ATPase Na+/K+ transporting subunit beta 1)
- ESYT2 (extended synaptotagmin 2)
- TCF7L2 (transcription factor 7 like 2)
- NR3C1 (nuclear receptor subfamily 3 group C member 1)
- BIRC3 (baculoviral IAP repeat containing 3)
- NKD1 (NKD inhibitor of Wnt signaling pathway 1)
- PARP14 (poly(ADP-ribose) polymerase family member 14)
- OGA (O-GlcNAcase)
- SAMD9 (sterile alpha motif domain containing 9)
- FLNB (filamin B)
- RAB8B (RAB8B, member RAS oncogene family)
- CHD1 (chromodomain helicase DNA binding protein 1)
- IWS1 (interacts with SUPT6H, CTD assembly factor 1)
- ISG15 (ISG15 ubiquitin like modifier)
- OASL (2'-5'-oligoadenylate synthetase like)
- ADAM9 (ADAM metallopeptidase domain 9)
- KCNMA1 (potassium calcium-activated channel subfamily M alpha 1)
- ABLIM1 (actin binding LIM protein 1)
- CEACAM5 (CEA cell adhesion molecule 5)
- TMEM87A (transmembrane protein 87A)
- SP100 (SP100 nuclear body protein)
- MACC1 (MET transcriptional regulator MACC1)
- PTPRK (protein tyrosine phosphatase receptor type K)
- AKAP13 (A-kinase anchoring protein 13)
- HSPD1 (heat shock protein family D (Hsp60) member 1)
- PLOD2 (procollagen-lysine,2-oxoglutarate 5-dioxygenase 2)
- MMAB (metabolism of cobalamin associated B)
- EXOC6B (exocyst complex component 6B)
- HLA-B (major histocompatibility complex, class I, B)
- FHIP1A (FHF complex subunit HOOK interacting protein 1A)
- KIF5B (kinesin family member 5B)
- DYRK1A (dual specificity tyrosine phosphorylation regulated kinase 1A)
- CREBBP (CREB binding lysine acetyltransferase)
- ITGB1 (integrin subunit beta 1)
- SEMA3C (semaphorin 3C)
- BAZ1B (bromodomain adjacent to zinc finger domain 1B)
- CYP1B1 (cytochrome P450 family 1 subfamily B member 1)
- MYO5B (myosin VB)
- PLEKHA1 (pleckstrin homology domain containing A1)
- HSPH1 (heat shock protein family H (Hsp110) member 1)
- HLA-A (major histocompatibility complex, class I, A)
- UBE2K (ubiquitin conjugating enzyme E2 K)
- MACF1 (microtubule actin crosslinking factor 1)
- PCNX1 (pecanex 1)
- SMARCA5 (SNF2 related chromatin remodeling ATPase 5)
- EIF2S2 (eukaryotic translation initiation factor 2 subunit beta)
- PCBP2 (poly(rC) binding protein 2)

Decreased expression (100):
- GAPDH (glyceraldehyde-3-phosphate dehydrogenase)
- ANXA2 (annexin A2)
- FN1 (fibronectin 1)
- GPC6 (glypican 6)
- VMP1 (vacuole membrane protein 1)
- NEDD4L (NEDD4 like E3 ubiquitin protein ligase)
- RNF19A (ring finger protein 19A, RBR E3 ubiquitin protein ligase)
- STAU1 (staufen double-stranded RNA binding protein 1)
- PDE10A (phosphodiesterase 10A)
- CEMIP (cell migration inducing hyaluronidase 1)
- FTH1 (ferritin heavy chain 1)
- MCL1 (MCL1 apoptosis regulator, BCL2 family member)
- YWHAB (tyrosine 3-monooxygenase/tryptophan 5-monooxygenase activation protein beta)
- MT2A (metallothionein 2A)
- TNFRSF10B (TNF receptor superfamily member 10b)
- RORA (RAR related orphan receptor A)
- FTL (ferritin light chain)
- ZMYND8 (zinc finger MYND-type containing 8)
- NFAT5 (nuclear factor of activated T cells 5)
- ERN1 (endoplasmic reticulum to nucleus signaling 1)
- MSI2 (musashi RNA binding protein 2)
- MDM2 (MDM2 proto-oncogene)
- TAOK3 (TAO kinase 3)
- S100A10 (S100 calcium binding protein A10)
- TC2N (tandem C2 domains, nuclear)
- IGF1R (insulin like growth factor 1 receptor)
- SETD5 (SET domain containing 5)
- TRPC4AP (transient receptor potential cation channel subfamily C member 4 associated protein)
- PRKCA (protein kinase C alpha)
- HIVEP3 (HIVEP zinc finger 3)
- NDRG1 (N-myc downstream regulated 1)
- FUS (FUS DNA/RNA binding protein)
- DGKD (diacylglycerol kinase delta)
- AKAP12 (A-kinase anchoring protein 12)
- SETX (senataxin)
- OXSR1 (oxidative stress responsive kinase 1)
- ARF1 (ARF GTPase 1)
- CSNK1A1 (casein kinase 1 alpha 1)
- NF1 (neurofibromin 1)
- PTK2 (protein tyrosine kinase 2)
- MAML2 (mastermind like transcriptional coactivator 2)
- CBFA2T2 (CBFA2/RUNX1 partner transcriptional co-repressor 2)
- CERS6 (ceramide synthase 6)
- ZNF217 (zinc finger protein 217)
- AFF1 (ALF transcription elongation factor 1)
- MYO6 (myosin VI)
- ATP2C2 (ATPase secretory pathway Ca2+ transporting 2)
- TMSB10 (thymosin beta 10)
- N4BP2L2 (NEDD4 binding protein 2 like 2)
- ANKHD1 (ankyrin repeat and KH domain containing 1)
- SND1 (staphylococcal nuclease and tudor domain containing 1)
- OXR1 (oxidation resistance 1)
- TJP2 (tight junction protein 2)
- MYL12B (myosin light chain 12B)
- NUMB (NUMB endocytic adaptor protein)
- C1GALT1 (core 1 synthase, glycoprotein-N-acetylgalactosamine 3-beta-galactosyltransferase 1)
- KIRREL1 (kirre like nephrin family adhesion molecule 1)
- LOC112694756 (uncharaterized LOC112694756)
- MBNL2 (muscleblind like splicing regulator 2)
- ANKRD17 (ankyrin repeat domain 17)
- MBD4 (methyl-CpG binding domain 4, DNA glycosylase)
- HNRNPD (heterogeneous nuclear ribonucleoprotein D)
- UBR5 (ubiquitin protein ligase E3 component n-recognin 5)
- SDCBP2 (syndecan binding protein 2)
- LRCH3 (leucine rich repeats and calponin homology domain containing 3)
- KLF6 (KLF transcription factor 6)
- COPB2 (coat protein complex I subunit beta 2)
- SYNE2 (spectrin repeat containing nuclear envelope protein 2)
- ABTB2 (ankyrin repeat and BTB domain containing 2)
- KDM4B (lysine demethylase 4B)
- ANXA1 (annexin A1)
- PPP6R3 (protein phosphatase 6 regulatory subunit 3)
- GPR107 (G protein-coupled receptor 107)
- USP53 (ubiquitin specific peptidase 53)
- NPAS3 (neuronal PAS domain protein 3)
- DENND2C (DENN domain containing 2C)
- NRG1 (neuregulin 1)
- NCOA3 (nuclear receptor coactivator 3)
- EIF3E (eukaryotic translation initiation factor 3 subunit E)
- SEPTIN7 (septin 7)
- ACTG1 (actin gamma 1)
- MARK3 (microtubule affinity regulating kinase 3)
- YWHAZ (tyrosine 3-monooxygenase/tryptophan 5-monooxygenase activation protein zeta)
- UBE2H (ubiquitin conjugating enzyme E2 H)
- ATOSA (atos homolog A)
- SGIP1 (SH3GL interacting endocytic adaptor 1)
- HNRNPC (heterogeneous nuclear ribonucleoprotein C)
- LMO7 (LIM domain 7)
- PNRC1 (proline rich nuclear receptor coactivator 1)
- SLC7A2 (solute carrier family 7 member 2)
- SYNGAP1 (synaptic Ras GTPase activating protein 1)
- RAB3GAP1 (RAB3 GTPase activating protein catalytic subunit 1)
- DHRSX (dehydrogenase/reductase X-linked)
- ZNF609 (zinc finger protein 609)
- SLC24A3 (solute carrier family 24 member 3)
- WDR26 (WD repeat domain 26)
- AFDN (afadin, adherens junction formation factor)
- COG6 (component of oligomeric golgi complex 6)
- INPP4B (inositol polyphosphate-4-phosphatase type II B)
- RPS4X (ribosomal protein S4 X-linked)
